# CRCGN016_MCF10A.TP53.M_24H:D18

Organism: Homo sapiens
Source: Harmonizome dataset Carcinogenome Chemical Perturbation Carcinogenicity Signatures
Set type: small molecule perturbation
Association: gene-small molecule perturbation associations by differential expression of gene following small molecule perturbation
Measurement: gene expression by L1000 assay

2-ethyl-2-hexenal 11.11 um perturbation at 24 h in MCF10A.TP53.M (Carcinogenome)

Increased expression (1000):
SNAP25, STAP2, CCL1, HBA1, GUCY2C, WDR4, HKDC1, APOBEC3F, SETD1B, SYN1, TRIM68, BBS7, MNAT1, DGKG, NADSYN1, MAMLD1, CCDC92, VGLL4, C2CD2, COMP, CALCRL, PARPBP, TRAIP, FRK, USP7,
PWP2, CTNNAL1, AGR2, ST3GAL5, WIF1, ZNF227, TBC1D10C, ATP1A3, GATA4, ZNF586, PRX, SUV39H1, ASTN2, BICRA, MYLK, HIP1, TRIM6-TRIM34, HBB, PPOX, UBQLN2, NAV3, LRIG3, RASIP1, SLC1A4, ZBTB6,
CD5, MCOLN1, USH1C, TLR4, PMP2, NDP, BCL2L14, CHMP6, STMN2, CPPED1, CXCL2, STIMATE, TNRC6B, LGALS14, DIXDC1, DFFB, WNT5B, KDM4D, SOD1, FKBP14, DDX52, PTPRR, USP5, LANCL2, TNK1,
STIM1, ABCC5, PKLR, CARTPT, CAMKMT, WDR25, GSDMD, PARP16, IQSEC3, IRAK4, DENND4A, SSBP2, GLCE, CASP6, RGS7, HLX, CCP110, PTGIR, RUNDC3A, TSPAN8, ZNF35, SRBD1, NUDT6, CTR9, RELB,
LFNG, CLDN15, GMIP, KLHL9, PTPRN2, USP20, GJB1, SPTBN4, TTC12, GPER1, MAN2B2, CSTF2T, MKLN1, FBXO22, ABHD4, PFKFB4, IHH, PFKL, MAPK4, CASP1, CYP4F2, MAPKAPK5, KCNH4, BTNL8, KIF5C,
ROBO4, PTTG1IP, NLGN4X, ADPRM, ETNPPL, GOLGA3, CD163L1, MBIP, SLC8B1, TIAM1, SLC36A1, TLX1, RIN3, FGGY, ZNF428, KLRC1, MON1B, HSD17B11, SPAG4, ZBTB39, FBXL7, FAM124B, CADM1, FGFR3, RCBTB1,
TOB2, SMG6, PTPN20, CEP104, IL2RA, IGHMBP2, ADO, SV2C, AGBL2, INPP4A, PHLPP1, MYO1A, GPATCH1, TRAPPC10, EDDM3B, MED31, ERCC6, ITGAX, SPINT4, GALK2, ATF7IP2, VSNL1, SLC22A4, ARID4A, EXTL1,
TNFRSF14, GIPC2, EAPP, TMUB2, SNAP91, DHX57, CDC42EP4, CENPO, TPSD1, ACADS, EXOC2, HOXA4, PPARG, ARHGAP11A, ZMYM1, DOK1, UNKL, PARP11, GPATCH3, GATA2, MERTK, RNASE4, TNFRSF1B, FAM53B, WDR91,
ART4, RAD51D, ZNF510, PEX12, SPATA7, RBMS3, NEFH, AMHR2, ATXN7L1, HMG20A, P2RY1, SIPA1L1, DCAF17, NUDT2, GPALPP1, ZNF107, KLHL29, EDN2, CCDC170, NAP1L3, VPS33A, SLC25A10, TULP4, MCPH1, ADGRG3,
TET3, CEND1, PHACTR4, PSMD13, SKA1, ZSCAN26, CCR2, DDX51, MORC3, ZNF75D, AIRE, ERAP2, FOXL2, MLH3, UTY, GLRA2, MAP7, GNAT3, ZFP91, HLCS, SCGB1A1, FOXD2, SLC44A4, FPR2, SCGN,
ZNF324B, TSPAN6, MAST2, NBAS, ANK1, PDE11A, FAM193A, PLCD1, CCL15, TESK2, NEIL3, CCDC22, CLCN2, ELP4, ASF1A, CEACAM4, NPAT, AGTR1, PCDHGA3, CLEC1A, CCS, CHRNB2, CDHR5, CACNG2, HAVCR1,
RNF31, SGMS1, PLCB3, THTPA, CLASP2, ARL14, PTCD2, CXCR4, ZKSCAN7, IREB2, ABCA6, SLC17A6, ACHE, APOL3, CDK19, POLK, ATP6V1G2, DAO, DAAM2, BMX, TSPO2, APLNR, HROB, RPAIN, KLF13,
AARSD1, NSF, CLXN, NOD1, CAPN5, APBA1, SEC22A, ZNF322, ZNF660-ZNF197, ABHD6, PEX6, MEGF9, NRF1, EMSY, OGFOD2, IRF2, SGSH, VPS54, CNTN5, PNKP, LGI1, EP300, INTS11, HYAL4, ANKRD1,
HOXC13, RPL39L, SBNO1, KDM5D, TUBGCP5, UGT2B17, TAF12, KCND1, AP5Z1, PIR, TTC21B, ADPRH, TUBA4B, TLR1, MYL3, SEC14L5, EP400, ABHD3, TFF2, SH3PXD2A, CNPY3, ANGPTL7, WDHD1, AMBRA1, CTSO,
COLQ, ZNF45, KIF13B, ELAVL2, GPT, SREK1IP1, CDH11, B9D1, KLHDC8A, VIPAS39, ZNF211, EDEM1, DEFB126, RASA4, THAP3, ZNF551, ADAT1, PIBF1, MAGEC2, HERC3, RARA, EIF2B5, CXCR1, FDXR, SP2,
HEYL, CCDC88C, HOXA2, RBFOX1, JAK2, FGFR4, POU3F3, LMTK1, EVX1, RFC5, GFI1, TRIM5, CPOX, MDC1, CBL, HAPLN2, KLC3, KLRC3, CASP4, FPGT, COQ8B, SNX11, SCN10A, LOC107987479, WDR48,
VIL1, NCOR2, ITGA10, SYT1, CASP5, ATXN2, TRIM15, GALR2, MYOT, HIKESHI, GPC5, PML, CAB39L, ZNF180, NAP1L2, HAUS6, CPB1, ZNF446, RPAP2, SMAP1, MCF2, NEUROG1, NME5, SHH, SMARCE1,
TLR6, SORD, LDAH, MEGF8, WDR44, PARP3, GREB1L, NFX1, COL18A1, MPPED1, CHPF2, NTSR2, ACOXL, TP53AIP1, SIRT6, AQP4, FKRP, PDK4, ZNF365, FAM168A, LIM2, RBM19, EPHX2, ALAD, NUDT9,
SYNE1, CEP83, GABBR2, AVIL, NTRK2, MAN2C1, MEF2C, OLAH, DCAF11, CYP4F12, ASB4, TEC, COL11A1, FBXO2, CEP72, ZNF552, HEPH, EPHB2, SLFN12, ZNF671, NUBPL, LYPLA2, ADORA3, GIMAP5, SLC5A7,
GNA14, TBX3, BRF2, HIP1R, EN2, ARIH2, ZNF613, NRXN1, MED23, NR5A2, KDM5A, OR52A1, SLC9A5, GRIK4, FER, ADAMTSL4, ID2, BRINP3, SV2B, CTC1, TBX2, PRR5L, MIIP, PDSS1, SPATA17,
FOXM1, RPS6KA2, TMEM144, VPS11, GASK1B, PTCRA, KIF4A, CRYBB3, ZNF140, ADAM7, ETAA1, ZNF654, GSTA3, TRIM21, PACS2, NUDT18, SLC12A7, PCDHGA10, LHX5, TCF21, BTNL3, TRANK1, ABCD4, PGPEP1, ERMAP,
MARCHF8, DDX24, CHRND, L2HGDH, DEF6, DHRS2, KIF15, EEF1A2, TBC1D5, EVC, QSER1, CDC6, GABRB1, PDCD1LG2, ALPG, APOL6, CD226, CPT1A, PPIL2, BEGAIN, IRF5, SLC27A2, PCSK5, SLC25A38, PI15,
HYOU1, APBB2, DEPDC5, NKX2-8, CACNA1A, YTHDC2, DAPK1, CD1B, PLP1, KCNC1, PLA2G6, PSPN, ABHD14A, SERF1A, WFS1, NOTCH1, ACSL6, SYNC, SIRT3, HPR, PGC, NKX2-5, SZT2, ELF2, AGFG2,
LCN1, CDH20, OPA3, NPIPB6, BGN, HSD17B14, PAAF1, SLC30A10, VILL, LINS1, IDUA, KIAA0513, PAX1, PRTN3, EBF2, JRKL, HS6ST1, SYNPO2L, OR1G1, RALYL, MIMS2, HIVEP2, SFRP4, TSGA10, CHRNE,
NECAP1, CALCB, RPL3L, RTEL1, ALG9, OSBPL7, ATF6B, PIGZ, DNMT3L, C6orf89, PSTPIP1, ADIRF, ATXN3, DPYSL4, TSC22D4, NLGN4Y, APH1B, SCARA3, OR1E2, OR51E2, NBR1, CEP85, BAHD1, TADA2A, APOBEC3C,
GRIA2, ABCC8, USP9Y, ZNF665, SMARCA2, ERCC2, TRPM8, BBS10, TFCP2, CINP, AP4S1, NYX, ZNF701, EIF1AY, CHAF1B, GDAP2, SLC12A5, ZC3H14, AZIN2, ASCL3, VSTM4, PRRG3, BTN1A1, ZNF282, EXD3,
BBS4, VPS8, MEGF6, RFX2, HS3ST3A1, DUS2, CLU, CPNE6, GCA, PRELP, ACAA1, KIF3C, TM4SF20, MAG, PCDHB12, GALK1, ATP8A1, PSTPIP2, FAM50B, FN3K, PDZD7, FGD2, DCAF10, DLX4, LILRB5,
PDPN, CENPQ, LRRC3, CCN3, NEUROG3, GTF2IRD2B, CDK12, CDK18, CTNND2, THUMPD2, ZNF175, SH3BP2, PRORP, KRT20, RALGPS1, DDO, SMPD1, LY6G5C, SCN3B, ERCC8, SIK3, EPS8L3, SCLY, MYH4, MCM9,
GEMIN7, CTSE, CHRM4, MOG, EXOG, ABCG1, POC1B-GALNT4, LCT, MYLK3, TMC7, PLEKHF1, PKNOX1, IL9, LAIR2, ACKR1, STATH, DHX34, RPGR, FBXO11, ZFP37, TCF20, GEMIN8, SECISBP2L, GPR35, NOC4L,
CASKIN2, CFAP74, MYO19, CCL24, BCL2L10, SON, AFF3, MYO6, OR1D4, ZNF443, ZNF200, CACTIN, SYNJ1, MYOZ3, ATG14, ZNF557, CPZ, SLC9A3, HAAO, ZNF711, NCSTN, INF2, OR7A17, LRRC49, IL1R2,
POU3F4, LRCH1, TMEM14A, CAMK1G, APOBEC1, MCTP1, TBC1D19, CHRNB1, SMR3B, SP8, HNF1B, RWDD3, UBXN8, LOC124905743, POM121L2, TASL, SENP2, FHL5, SPATA31A3, ASXL2, CHRNB4, TNFRSF25, DDX3Y, WRN, IKBKE,
CBX7, PRDM5, ZNF266, AKAP10, BARX2, TBC1D17, NFATC3, CCKAR, OLFM1, ANKRD40CL, TOGARAM1, QDPR, CACNA1B, PPIP5K2, PDGFB, RORB, SLC16A4, APOM, CHRNG, AGO4, DAPK2, MTM1, TRAPPC11, TBCCD1, APLP1,
PPFIA1, TMSB4Y, TRMT61B, NOS1AP, BMP6, SAFB, ANKRD17, TRH, HNF4G, ENGASE, PRR5, LRRTM2, ENG, SPOCK3, SSBP3, PPCDC, RBL1, KDM3B, FCGRT, ZNF813, TRMT1L, PTK6, FCRLB, EDDM3A, IL12A,
CCDC9, ZNF226, GJC2, CLCN4, ST7L, GSTA1, RPL10L, ZNF189, CPQ, PCSK1N, NSD3, RNF216, PHEX, C8G, SLAMF1, TRIM10, PROP1, GNG13, AOC2, MUC7, CNTN1, ANKFY1, GAB2, P2RX4, KBTBD4,
TTBK2, TRPM3, ATP8A2, CSDC2, TRAPPC13, ASPA, SIGLEC5, BAG4, GDF5, WDR47, GADD45G, ONECUT2, KCNJ6, SIGLEC9, SERINC5, VSIG10, WDR55, CENPC, IL26, REPS2, COL14A1, GABRG2, PRG2, PRAMEF26, ADGRB1,
FGF1, ACSBG1, ARHGAP22, ZNF528, NLE1, NDUFAF7, SNED1, MRLN, TRAF3IP3, ZBTB7C, PLLP, HMGN5, TRIM36, KCNJ10, EPB41L3, ZNF816, PPP1R13B, FGF21, ITGA9, SMIM5, SOX17, POMT2, ACTR8, RASSF7, MAGEC1,
NFE2L3, KCNK12, GIN1, UGT2B15, CLEC5A, CASQ1, TMCO6, CDK10, ATRIP, DRC11, KHK, ESR1, TBC1D13, HIPK2, OPRL1, PPP6R1, MFNG, GPR173, GPR45, KRTAP2-3, RRH, FMNL3, PNPO, CNTN2, CRADD,
RNF38, TRPM6, NEMF, OLIG2, NDOR1, HEMK2, AVL9, MAPK8IP3, IKZF4, KIR2DL5A, CRTC3, TREH, EFNB2, CD80, IL19, CXCR2, SH3TC2, PLCL2, TMEM143, AQR, RXFP3, SRRM5, POLR2M, CD180, SEMA6A,
CHRNA3, SSTR1, SIGLEC8, RYR2, MYBPC1, NOD2, GUF1, ARID3B, EPCIP, TAF6L, SLC37A4, RIC3, AHCYL2, ZNF587, ANKRD37, FOXN3, SBSPON, TTLL7, PTPRT, SCIN, NECTIN4, ARL17B, NEK9, GAN, ZNF134,
GAL3ST4, CASP10, NOVA1, MEP1A, SMIM44, DNAAF8, KCNG2, HSPA12A, ZNF343, CT55, ANKRD49, PDK2, NFRKB, ELAC1, DALRD3, SLC35C1, CDK5RAP2, C2CD3, ZCCHC4, TRMO, UCP3, DRC9, PIAS1, ZSCAN18, ASL

Decreased expression (495):
GNAS, KRT14, TEX10, SGK1, IGFBP7, DNM1L, ATP5F1E, UFM1, MSMO1, NDUFB4, AMZ2, FASTKD5, NELFCD, TM9SF3, GDF15, PTTG1, HMGCS1, FSTL1, CHIC2, POMP, DSG2, MXRA7, UBA2, CNDP2, TARBP1,
ENOPH1, TUBB6, ACOT9, TIMM9, SLC7A5, COQ9, ERCC3, SLBP, TNIP1, CYCS, COG7, DERA, ERGIC2, CD81, S100A8, LDHB, STUB1, NXT1, PRKRA, TKT, RAB5IF, GOLT1B, CALML5, PCNA, SLC35F2,
PARP2, CALM2, LDHD, MAPK13, GNPAT, UCHL3, TUBA4A, IARS2, CDC25B, DNAJA3, PRPF4, POLR2I, LYPLA1, ITGAE, DYNLT3, SEC23B, PUF60, SRFBP1, MRPS16, H2AZ1, NOP10, YME1L1, CCDC86, PGAM4, COG2,
MMADHC, MT2A, DYNC1I2, RPIA, SINHCAF, MT1X, PLK1, RPN2, CIAO2B, MPHOSPH6, NUDT15, KIF14, MAP2K1, UQCR10, IDI1, TRAPPC3, NCKAP1, ESF1, GNG10, WDR26, AVPI1, S100A7, CIAPIN1, CCNB1, SNRPB2,
APMAP, HAT1, TXNDC9, RPL38, ARPC2, MREG, TOM1L1, PRSS8, GUK1, UNC50, TSPAN4, CD44, RGS19, NTAN1, NSDHL, GOLT1A, NDUFS1, PPA1, PSMD6, YARS2, TMA7, ATP5PB, DDX47, TOMM20, PRKAR1A,
ACSL3, UQCR11, POLE3, PRELID3B, AKAP11, RNF139, CDV3, PTK2, RHCG, HEATR1, GGPS1, UBA52, GINS1, RARS1, KLK5, SYT17, LAMB1, WDR12, MAIP1, UBL3, ZC3H12A, PFN2, SRP9, ARPC5L, RND3,
C1QBP, IMP4, OSTM1, EXOSC8, TSNAX, CLDN6, B3GNT3, RABEPK, JMJD6, LZTS3, NDUFS2, PYGB, CNIH1, SCD, UBE3C, TIMP1, ACTR3, CHMP4B, ARPC5, NDUFA9, CTSH, WWC1, PSMD14, PABPC1, ZNF133,
ANKRD10, SCML1, GHITM, SQLE, LMAN2L, SLC6A14, BOLA2B, PTPN3, MRPS15, EMP3, CCL19, PLAT, H3-3A, ZC3H15, CMC2, DDRGK1, TUBA1C, SLC4A2, ATP1B3, FN1, EPHA2, EYA4, DNAJC7, IER5, RNF167,
LYRM2, PHF10, RTL8C, RNF130, VAMP7, CYP51A1, NME7, SSR4, CTSB, CAPZA1, AK6, BCAS4, ZWINT, HMGN2, VTI1B, LIF, SPX, PPP2CA, DSTN, AHCTF1, RPL12, METTL9, CD58, NUSAP1, ASAP2,
ARPC1B, SERPINB2, PTEN, CAB39, CBFB, POLR3E, DERL1, SEPTIN9, ATP5MC3, NPIPB5, ITIH5, MCM6, MEA1, BFAR, COX5B, IDH3B, MAPRE1, PLK2, CDKN2D, RAD23B, ABCA12, LUC7L, TFPI2, AKAP12, COX6C,
CYB5R3, TMEM258, COX5A, TOP1, PSMD7, MRTO4, DEGS1, CMC4, GTPBP4, EMC3, GTF3A, PSMB7, AIMP2, RBBP8, BID, GNL3, CDC45, PFDN2, RAP2C, SLC25A32, COX17, PITPNB, EHBP1, TUBA1B, GOLGA8A,
TAF5L, HAMP, CCDC47, AMOTL2, COCH, CTSC, VDAC1, SCYL3, SLC31A1, LCN2, SSR3, BCKDK, DARS1, RPL19, UTP3, UTP6, ZBED2, DECR2, OSBPL11, CTNNBL1, IRAK1, DDX46, CNIH4, ARF3, MAP1LC3B,
SLC66A2, TRIM44, ITFG1, PSMA5, RUFY1, ADSS2, MZT2A, VMP1, SPRY4, EIF2S3, PHLDA2, LCMT1, AAMP, RAB38, TUBA1A, GPAA1, PDHB, PLEKHA1, NEK7, UBFD1, STXBP2, KPNA2, PIGP, GLRX2, KARS1,
MED21, SEMA3C, EIF5, TRIP10, CCNC, HMG20B, UBE2E3, LAMC1, KRT6A, PROM1, IL1RAP, SDR39U1, RAB13, ATP5F1C, PITPNC1, PLAAT3, AHCY, ATP6V1E1, TUBA3E, CD53, NDUFB2, PAGR1, BBIP1, GNL2, EMC6,
PSMD8, CXCL13, TIMM10, CS, FKBP1C, RPS24, PCCB, KCMF1, GPX3, CCL21, UQCRQ, BSPRY, TMEM265, SGCE, TUBG1, FAM50A, UBE2V1, MKNK2, ACTN1, PPL, EBAG9, ANXA3, FOXK2, CETN2, LSM8,
TMEM230, PIP5K1A, SLC25A3, MOB4, TFRC, AKR7A2, ECM1, RAP1B, COA3, MDH1, PLOD2, CIAO1, PPP4C, ATAD2, MTX2, CORO1A, DCTN6, PAM16, HCFC1R1, DHX38, MITF, NCAPG2, RPS4X, SEM1, CEBPB,
PACSIN2, SLC20A1, TMEM147, THOC7, NVL, YBX1, RPL36A, COX6B1, PARN, SPARC, LDHA, PLIN1, MOB1A, HEXB, EMC8, BTG3, MMP9, ALG5, MZT2B, S100A14, PRR13, MRM3, TPR, VTA1, NDUFB7,
CNBP, RTL8A, RPS6KB1, WDR82, VAPA, NACA, KCTD3, EHD1, MRPL3, INAVA, ADORA2B, KRT8, MTCH2, PTPRA, UTP18, NDEL1, TRIM37, TYRP1, RBBP6, REEP5, TPM4, EMC7, ERLIN1, ZNF354A, IFI6,
MCTS1, CKS2, ZNF706, IGSF3, SLC6A15, ADIPOR1, TBCB, EIF2S2, UBE2Q1, FAM168B, CCNI, MYCBP2, PPP1CB, ARF1, SPRR1B, PEG10, CTSK, ISG20L2, GRINA, NDUFB1, YRDC, LYPD3, SLC16A7, NARS2, RNF125,
SUCLG2, TNFSF9, TNFAIP8L2-SCNM1, A2M, BET1, PLEKHA5, TNFRSF12A, NTHL1, HIRIP3, COX7C, PFKFB3, MTRR, MNT, SAP30BP, MAP4K4, CHORDC1, EOLA1, BTAF1, AKR1B1, CARS1
